Gene set: MAP3K6
Species: Homo sapiens
Database: Harmonizome dataset LINCS L1000 CMAP CRISPR Knockout Consensus Signatures
Description: mitogen-activated protein kinase kinase kinase 6. This gene encodes a serine/threonine protein kinase that forms a component of protein kinase-mediated signal transduction cascades. The encoded kinase participates in the regulation of vascular endothelial growth factor (VEGF) expression. Alternative splicing results in multiple transcript variants. [provided by RefSeq, Jul 2014] (NCBI Entrez Gene Database, 9064)
Link: https://ncbi.nlm.nih.gov/gene/9064
Set type: gene perturbation
Association: gene-gene associations by differential expression of gene A following perturbation of gene B
Measurement: gene expression by L1000 assay

Increased expression (249):
NELL2, CP, SUB1, SFRP1, ACTA1, XIC, MYBPC1, COL15A1, ELP1, TNC, SMC1A, S100P, PEG3, IPO5, PI3, CXCL9, SERPINB3, OLFM1, MEF2C, TTN, DMD, CSGALNACT1, MYOT, ACTC1, GLG1,
LHFPL6, DIO2, DLK1, PBX1, BLTP2, CAV1, IGF1, IGFBP1, GBP2, FABP7, DES, KANK2, IGF2BP3, KLHL41, NLGN4X, CKM, NPTXR, ESR1, MICU2, CCNA2, SORD, LRP4, HMGB1, GAS1, C1R,
SLC25A13, S100A7, HMGCS1, C3, RXRA, RARRES1, CAV2, MYL2, ZMIZ1, TNNC1, STEAP3, NID1, RFC5, C2CD5, RFC3, DLGAP5, ATP2A2, SLPI, SPARCL1, PTCH1, SERPINB4, PIR, BAG2, LPP, BHLHE41,
NUDT15, COL5A1, HOMER1, BCHE, ICMT, AKR1B10, PLN, NSDHL, PPP2R5E, MYL1, CCL8, ITM2A, ABCG2, CCL4, KYNU, MTA1, NRN1, RUNX1T1, KPNA3, FERMT2, IGFBP5, FHOD3, CHRDL1, SORBS1, CSRP3,
TNNC2, SUCLA2, HNRNPA3, IGFBP4, MPZL2, CBS, MAP1B, MYH2, DENND2B, NFIC, GNA11, MAGEA12, PUF60, SMC2, CYP26B1, MAGEA3, ACTG2, FADS1, SLN, CA3, RPIA, ATP1A1, SERPINB8, SCRIB, PCGF2,
PLOD2, CDK14, ADAMDEC1, STC1, KIF11, FGG, MXRA5, NDC80, GPX3, SPC25, OPA1, BUB1, PURA, NAMPT, TSPAN12, UAP1, GBP1, WWTR1, MYBPC2, SMPX, PER3, SVIL, SPIN1, SAMD4A, BCAT1,
TIMP4, NAV2, CADPS2, NR2F2, IL33, RHCG, SATB2, TFPI, FBXO5, IQGAP2, KCNMB1, KIF14, CXCL5, FLNA, TNFSF10, HS2ST1, NFIB, TNS3, PODXL, DLG5, DPYD, PTGER3, PRKDC, CRISP3, ZMYM2,
NUCKS1, PDLIM5, CXCL6, ACACA, PDS5B, LDB2, BCLAF1, SEH1L, SELENOP, KIF18B, DZIP1, CEP55, DIRAS3, STON1, DDR2, PJA2, CAMK2N1, ARHGEF6, PEG10, TENM1, TNNI2, INTS8, SUN1, ABCC3, LGR4,
UPF3B, GYG2, DCHS1, NUDT21, PPP2R1B, CKAP2, SASH1, ITSN1, OBI1, TPM3, SEC63, MMP7, ATP1A2, RDX, NOVA1, TMEM38B, TNPO1, RYR1, CFD, INHBB, SEPHS1, FAM120A, PADI2, PDE8B, SCD,
ECPAS, COL1A2, ARHGDIB, NCAM1, SLC25A32, TSPAN7, H2AZ2, TTC3, LMO2, C1S, OGN, PPL, ACD, RTN2, PDGFD, BMI1, FCGBP, C7, SMARCA1, SLIT2, HAMP, CCL20, ECT2, MYH1

Decreased expression (247):
IFI6, MAP7, HSPA1A, IFI27, CEMIP, CRIP1, ZNF652, CDKN1A, NPIPB3, EIF5A, S100A10, GNAS, ADIRF, GUSBP3, CASP2, RPS4Y1, CA2, SMURF2, H2BC5, SH3BP4, GPNMB, CSTA, MXRA7, AUTS2, FXYD3,
CHAC1, IGFBP2, CYP4B1, EPCAM, PXDC1, CPB1, MAP4K4, DDIT3, LAMP5, HSPA6, RNASE1, CPA3, EGFL6, CHIC2, DACH1, ANXA3, COL9A3, FOLR1, ESRP1, FIS1, GALNT6, ATP8B1, THBS2, DIPK1A, DNAJA3,
TGFBI, ALCAM, HNRNPL, SNHG32, ACP5, REG1A, C21orf91, RAB32, ATP6V1F, OXA1L, BCL11A, PSMA6, PLAAT3, SAT1, SERPINB2, DAD1, ADM, NUTF2, GPX1, CYB5R2, H2BC12, LAMP3, DNAJB1, STK10, RPS27L,
INHBA, PFDN5, ATP5F1E, H2AC8, DNALI1, SLC25A46, EIF2S3, KRT18, ASS1, MYO1B, AREG, MYRF, HERPUD1, TUBB2A, ATOX1, MLPH, SARS1, FEZ1, RAP1GDS1, ACOT9, EIF3G, KDM5D, TCL1A, LYPD1, ZNF160,
EGR1, COX7A2L, NEDD9, TSPAN13, SLC38A2, LAMTOR5, PIN1, RNF125, PPIB, S100A6, DSP, MSMB, MVP, RAPGEF5, CCNB1IP1, ATG101, ODC1, ELOVL1, ATP6V0E1, PRAME, REEP5, TPD52L1, TARP, NEDD8, GSTO1,
DAB2, TOX4, PHLDA2, IRF9, LGALS1, UBE2L6, NEU1, UXT, FLRT3, CDC42, HINT1, NDUFB1, AZGP1, LRRC37A3, ELOB, DYRK4, ADAMTS1, TNFRSF12A, LMCD1, CASP8, MAP1LC3B, AMZ2, H2BC9, GRB7, GMPR,
ZNF165, DCT, PARP8, CHMP4A, ATP8A1, H2AC6, PLEKHM1, GTF2H3, SLC35A3, TPSAB1, DYRK3, SLC31A2, IDH3B, GSTP1, SH3BGRL3, SLC44A4, DMTF1, GTF2H5, TMEM131L, IFI30, HMOX2, TSPAN1, SUPV3L1, CADM1, BAZ2B,
IFI35, REL, EZR, CEPT1, MRPL40, FAM171A1, CACNA2D2, LUM, TCF7, HSPB1, ATF3, HOXD1, UROS, PHC3, DDX42, RRAGC, IRF7, LGALS3, P4HA2, LSM5, CNP, SLC12A2, ZNHIT1, UQCR11, CCNG2,
ABHD4, ZNF721, ASNS, NAGK, BEX3, TMSB15A, AP3S1, CAVIN3, TUFT1, OSTF1, EVI2A, COX7A2, SST, MELK, ISG20, RNH1, QPCT, GSTZ1, ARNT2, SKIC8, PGGHG, PSMF1, DYNLT1, RPL26L1, SSR3,
RPS14P3, NDE1, NPC2, GABARAPL1, DDIT4, KLK5, APEX1, GNG11, AVPI1, PRSS3, ZNF395, RNFT1, MAGEB2, HSPA2, SFTPD, AGTR1, DCN, ANXA2P2, SFTPC, LILRA4, ADI1, CHP1
